Set: fluvastatin
Species: Homo sapiens
Database: Harmonizome dataset LINCS L1000 CMAP Chemical Perturbation Consensus Signatures
Set type: small molecule perturbation
Association: gene-small molecule associations by differential expression of gene following small molecule perturbation
Measurement: gene expression by L1000 assay

Increased expression (3):
NSDHL, SLC2A6, INSIG1
